MGS1292 Murine heart deletion Df 11 17 duplication Dp 11 17 on chrom 11 v WT GSE14802
Mus musculus, Enrichr library SysMyo Muscle Gene Sets

Study: GSE14802
Set type: genes differentially expressed in disease samples or models against controls
Resource: http://sys-myo.rhcloud.com/

Down-regulated or lower (11):
- Cops3 (COP9 signalosome subunit 3)
- Prune2 (prune homolog 2)
- H2-Aa (histocompatibility 2, class II antigen A, alpha)
- Cd74 (CD74 antigen (invariant polypeptide of major histocompatibility complex, class II antigen-associated))
- Wfdc17 (WAP four-disulfide core domain 17)
- Tmem205 (transmembrane protein 205)
- H2-Ab1 (histocompatibility 2, class II antigen A, beta 1)
- Lypd8l (LY6/PLAUR domain containing 8 like)
- Slfn5 (schlafen 5)
- Prkab2 (protein kinase, AMP-activated, beta 2 non-catalytic subunit)
- Mrpl55 (mitochondrial ribosomal protein L55)
